Organism: Mus musculus (genes given as human orthologs)
Source: Harmonizome dataset RummaGEO Gene Perturbation Signatures
Set type: gene perturbation
Association: gene-gene perturbation associations by differential expression of genes across RNA-seq samples from NCBI GEO
Measurement: gene expression by RNA-seq

Increased expression (750):
ABCA7, ABHD15, ABHD2, ACTN4, ACYP1, ADAM15, ADAMTS14, ADAMTS2, ADARB1, ADCY8, ADGRD1, ADGRE5, ADGRG2, ADGRG6, AGPAT4, AKAP11, ALG10, ANGPT4, ANGPTL2, ANKRD27, ANKRD37, ANKRD44, ANTXR1, ANXA4, AP4B1,
APBA1, APBB2, APH1B, APLP1, APLP2, ARFIP1, ARHGAP35, ARHGAP42, ARHGAP44, ARHGAP5, ARHGEF7, ARID1B, ARID3A, ARMCX2, ARMCX6, ARRDC1, ARSK, ASB15, ATMIN, ATP13A3, ATP13A4, ATRAID, B3GLCT, B4GAT1, BCAN,
BCAR3, BCL9L, BCO1, BGN, BICDL1, BID, BMF, BMI1, BRSK1, BTBD10, BTG1, C15orf61, C18orf54, C1orf198, C1QTNF12, C20orf96, C22orf15, C3orf18, C6orf120, C6orf89, CA11, CA8, CABIN1, CABLES1, CACNA2D1,
CAGE1, CALD1, CALM1, CALM3, CAMK1D, CAPZA1, CARD19, CARNS1, CAVIN1, CAVIN3, CBARP, CCDC102A, CCDC13, CCDC27, CCDC6, CCDC68, CCDC90B, CCDC92, CCL17, CCND1, CCSER2, CD180, CD2BP2, CD99L2, CDK5R1,
CDKN1B, CERS6, CGN, CHD3, CHRM1, CHSY1, CILK1, CLASP1, CLDN15, CLSTN1, CNKSR3, CNPY2, COG5, COL11A1, COL16A1, COL2A1, COLGALT1, CORO2B, CPED1, CPT1A, CRACD, CRACR2B, CRB2, CREB3L1, CREBZF,
CREG1, CRTAP, CRTC3, CSGALNACT2, CSRP2, CSTF2T, CTBP2, CTIF, CTSC, CTSH, CTSW, CTSZ, CTXN1, CUX1, CX3CL1, CXADR, CXCL12, CYB561A3, CYBA, CYS1, CYSTM1, DAAM2, DAB2IP, DAG1, DBI,
DBNDD2, DENND4A, DENND5B, DHRS3, DIXDC1, DMXL2, DNAH3, DNAJB4, DNASE1L1, DNPEP, DORIP1, DPY19L4, DUSP11, DYNLL1, DYRK2, DZIP1L, EBF1, ECH1, ECHDC3, EEF2K, EGFLAM, EGLN1, EHD2, EID2B, EIF5A2,
ELMO1, EMP1, EMSY, ENPP4, ENTREP1, EPB41L3, EPHA7, EPM2A, EPOR, ESRP2, ESYT1, F2R, FABP4, FADS3, FAH, FAM20A, FAM234B, FAM25A, FAM78B, FAR1, FAS, FBLN5, FBLN7, FBXL16, FBXL3,
FBXO24, FBXO32, FGD3, FGF1, FGF8, FGFRL1, FHDC1, FHIP1A, FHIP2A, FKBP9, FKRP, FOXJ2, FOXS1, FRMPD1, FZD6, FZD8, FZR1, G0S2, GAB1, GABARAP, GADD45B, GADD45G, GAL3ST3, GALNS, GALNT1,
GALNT16, GALNT2, GAN, GARIN5A, GARNL3, GARRE1, GATA4, GATB, GCNT2, GDE1, GDF15, GDF6, GEMIN7, GGT1, GGTA1, GINM1, GJA4, GLIPR1, GLO1, GMCL1, GMPPA, GNAO1, GNPTG, GPBAR1, GPSM1,
GPX4, GREB1L, GRIN2C, HAUS1, HBEGF, HCFC1R1, HEBP1, HECW1, HEXA, HEXB, HEY2, HGSNAT, HID1, HJURP, HMGN2, HMGXB4, HOXB7, HOXB8, HRC, HRCT1, HS6ST2, HSCB, HSD11B1, HSD3B7, HSPA13,
HTR1D, HTRA1, IDS, IGFBP7, IGSF8, IKZF5, IL17RC, IL17RE, IL1R1, IL27, INF2, INPP4B, INPP5F, IQGAP1, IQSEC1, IRF3, ISG20, ISM2, ITFG1, ITGA11, ITGA4, ITGB1BP2, ITGB3, ITGB5, ITM2B,
ITPK1, ITPRID2, IVNS1ABP, JAG1, JAM2, JRKL, KANK2, KAT2B, KCNJ15, KCNK2, KCTD7, KDELR1, KIAA1671, KIF13A, KIF1A, KIF26B, KLF11, KLHL23, KLHL24, KLHL30, KLHL38, KMT2E, KRT7, KRT80, L3MBTL1,
LACC1, LAMA5, LAMC1, LDAF1, LDB3, LIF, LIFR, LIN37, LMF1, LMLN, LMNA, LNPEP, LOC728743, LOXL3, LRATD2, LRCH1, LRP10, LRRC3B, LRRC58, LRRC75B, LRRK1, LTK, LY75, LZTS1, LZTS2,
MAFA, MAN1A2, MAP3K10, MAP3K7CL, MAP3K9, MAP4K2, MAP6, MAPK4, MARCHF9, MASP1, MBLAC2, MC3R, MCAM, MDFIC, MECOM, MEDAG, MEF2D, MEGF9, MFGE8, MGAT4A, MICAL2, MICAL3, MISP3, MKRN2, MKX,
MLLT3, MLLT6, MLPH, MMP17, MPRIP, MR1, MRPL24, MRTFA, MTMR6, MTSS1, MYO18B, MYO1B, MYO1E, MYO7A, MYOM1, MYRF, MYZAP, NAALAD2, NACC2, NAGLU, NANOS1, NCOA7, NDUFA3, NEDD4, NENF,
NEO1, NES, NFIA, NHS, NID2, NIN, NIPA1, NKD2, NKX2-3, NME3, NNT, NOL3, NOTCH3, NOX4, NPDC1, NRIP3, NRP2, NTAN1, NTN4, NTRK3, NUAK1, NUAK2, NUBPL, NUDT17, NUDT19,
NUDT7, NYAP1, OLFML2B, OR51C1, OR51E2, P4HA3, P4HTM, PACC1, PACSIN3, PAQR7, PAQR8, PARM1, PARP16, PCDH1, PCDHB14, PCDHGC5, PCGF5, PCOLCE2, PCYOX1, PDCD2L, PDE10A, PDE1B, PDE2A, PDE3A, PDGFA,
PDIA5, PDLIM1, PDLIM2, PDLIM3, PDP1, PDPK1, PDZD7, PER2, PEX5L, PFKP, PHKA2, PHKG1, PHTF1, PHYH, PHYHD1, PIAS3, PICALM, PIK3CD, PIK3R1, PIK3R6, PIP4K2A, PITX2, PKIA, PKN1, PLAAT3,
PLBD2, PLCB4, PLCL1, PLD3, PLEKHF2, PLEKHG2, PLEKHG3, PLEKHG5, PLEKHH3, PLIN4, PLXNA3, PLXNB1, PLXND1, PMP22, PNPLA2, PODXL2, POGK, POGLUT1, POMC, PPARG, PPFIA3, PPIB, PPM1E, PPP1R13L, PPP2R5E,
PPP3CC, PRAG1, PRDX4, PRKAA2, PRKACB, PRKAG3, PRR5L, PSMD8, PTDSS2, PTMS, PTPRB, PXDN, R3HCC1, RAB11FIP3, RAB11FIP4, RAB31, RAB38, RAB3D, RAB3IL1, RAB3IP, RAB4B, RABAC1, RALGAPA1, RAMAC, RARRES2,
RASA4, RASL12, RASSF7, RBM20, RCBTB2, RCN3, RCOR3, RDM1, RELL1, REPIN1, RETREG1, REXO2, RFLNB, RGL3, RGS10, RHBDF2, RHOBTB2, RIN2, RNASE4, RNASET2, RND3, RNF103, RNF122, RNF135, RNF14,
RNF157, RNF181, RNF227, ROCK1, ROGDI, RPS3A, RTN4R, RUSC1, RUSF1, RXFP3, SACK1H, SACS, SAMD9L, SCAF1, SCEL, SEC24B, SEMA3B, SEPTIN11, SERF2, SERPINH1, SETD7, SFSWAP, SGCE, SH3BGRL, SH3BP4,
SH3GLB1, SH3GLB2, SH3RF1, SH3TC1, SIGLEC15, SIPA1L2, SKIL, SLC12A4, SLC12A7, SLC13A5, SLC16A6, SLC16A8, SLC1A6, SLC25A43, SLC26A1, SLC35A3, SLC37A2, SLC39A14, SLC43A2, SLC45A3, SLC49A4, SLC4A4, SLC66A3, SLC6A17, SLC6A6,
SLC9A7, SMAD6, SMARCD3, SMCO3, SMIM10L1, SMIM10L2A, SMOC1, SMPD2, SMPD3, SMYD4, SNAPC1, SNAPC2, SNRNP48, SNRPN, SNX13, SNX22, SORBS3, SORT1, SOX5, SOX8, SPAAR, SPATA13, SPECC1, SPECC1L, SPON2,
SPPL3, SRMS, SSBP2, ST3GAL5, ST6GAL1, ST7L, STON1, STXBP1, STXBP6, STYX, STYXL2, SUGP2, SUMF2, SUN1, SVIL, SYNJ2, SYNPO, SYTL2, TAF1B, TANC1, TAPBP, TBCB, TBX18, TBX20, TCEA3,
TENT5A, TET3, TFDP2, TFEC, TGFB1, TGFB2, THSD7A, TLE3, TLK1, TLR3, TM7SF3, TMC6, TMC8, TMEM120B, TMEM140, TMEM151A, TMEM168, TMEM175, TMEM181, TMEM182, TMEM218, TMEM220, TMEM44, TMEM87B, TMSB10,
TMTC4, TMX4, TNKS, TNRC6A, TNS3, TOP2B, TP53I13, TPK1, TPM4, TRABD2B, TRAK1, TRIM47, TRIM68, TRNP1, TRPC6, TRPM4, TSPAN12, TSPAN17, TSSC4, TTC22, TTC23, TTC9, TTLL11, TTLL7, TUBB4A,
TUFT1, TUSC3, TWSG1, TXNDC16, UBA7, UBE2E2, UBE2L6, UBE2O, UBE2S, UBE3A, UBR1, UBTFL1, UBXN2B, UFD1, ULK2, UMAD1, UNC5B, USE1, USP33, USP46, VAMP5, VANGL1, VAPA, VAV2, VCL,
VILL, VWA1, WDFY1, WRN, WWC1, ZBTB1, ZBTB42, ZBTB46, ZBTB7C, ZDHHC14, ZEB1, ZFP90, ZFYVE28, ZMYND11, ZNF25, ZNF260, ZNF318, ZNF322, ZNF444, ZNF524, ZNF608, ZNF646, ZNF821, ZRANB1, ZSCAN2

Decreased expression (778):
PDCD6IP, TXLNB, PPEF1, PDE8A, EOMES, NR1H3, FIGN, RNF208, TWIST1, GSDMD, HOXA7, CENPX, IL11RA, SLC6A15, CLBA1, PNMA8B, MRPS10, PAMR1, MGAM, GNG12, PTGS1, MRPL10, PITPNM2, BNC2, ARRB1,
NREP, LRRN3, GAS7, BCL3, ZDBF2, PDGFRL, DCHS1, NUDT4, ULBP1, PHOX2A, EHHADH, HOXA2, GLIS3, SHB, AP1B1, NUTM1, TGFBR2, KSR1, TTLL6, KCNT2, HDAC4, SLC16A13, TSPAN18, LDHB, ELAVL2,
PTPN5, RFFL, HEPH, IRX3, MAEA, FOSB, LRRIQ1, IGSF1, ST6GALNAC3, USP2, PXDC1, GSS, LTBP1, LHPP, MDFI, C11orf97, SRPX, PABPC4L, SLC2A3, PERP, ACP6, DRC2, PTGFR, CERK, GFPT2,
SEMA3A, MAMDC2, MAFF, NFX1, PSD2, CWC25, CLDN3, RNF130, TTC1, CHMP4B, ALKBH2, MECR, TIAM1, POPDC2, ANGPT1, ATG7, LYSMD2, TMOD3, SNCG, CDC50B, PCDHA12, HLA-DMA, KDM6A, SLIT2, CYP7B1,
ANPEP, ADAMTSL5, ARHGAP27, FBXL6, EDA, TOMM34, VCP, DYNLL2, GRM6, PYGL, EGR4, CAMSAP2, PIK3CG, LAD1, TGFBR3, PLAC9, POMP, SH3YL1, FMNL2, AAGAB, HDX, ADM2, STEAP3, LIN7C, SNX2,
LINGO1, SLC35D1, CDC42BPG, S1PR2, CNGA4, ITGB6, ABCG2, PCDH9, OGDH, CRPPA, IL11, PCDH19, CDH18, POMT2, CLDN7, SH3RF3, ERN2, ZBTB8A, CRACR2A, TRPC5OS, ITM2A, TFPI2, SMDT1, KIFC3, SPON1,
FAM13B, NPTX2, ZNF532, CA6, KLHL22, PCBD1, RASGRP1, USB1, TBC1D2, ARHGEF9, MINDY1, BCKDK, SMPDL3A, EPHB2, GCLM, RRAS2, SYT13, STK38L, ANKRD6, FABP3, SCRT1, ZIC1, CC2D1A, CEBPB, EIF2S3,
TMEM200B, HOXB13, CDK6, LORICRIN, PARD3B, DCHS2, CGNL1, EFEMP1, MRPL22, DOC2B, ESM1, PXN, ACTN3, SRGAP3, TSPAN7, FRMD5, SCARA3, FGF14, TBX5, NMNAT3, CCDC91, BIRC2, NAB2, MARCHF10, EMILIN1,
DOCK8, SRGAP1, RPS27L, DCAF10, SLC27A6, PLXNC1, ADA, CPNE4, ACO1, EFS, LARP6, UTP11, PDK3, TRMU, ARC, RGS20, GPR179, NRN1, AEBP2, MAB21L1, BMAL2, STC2, SPSB3, DAPK2, HOXA3,
HIF1AN, ZNF23, ZNF618, PRDM6, NOTUM, CROCC2, NFKBIZ, NSG1, AVIL, POU2AF3, CLDN12, ACSL4, STAT3, ARHGAP20, CLEC16A, EVA1B, RAB5C, FIG4, TLL1, UBL3, CLMP, ZNF462, MRPL23, YKT6, SHC4,
ST3GAL1, EFR3A, BCL6B, VSTM5, ALKBH3, HOXD8, IMP4, FLI1, KCND1, ETV1, AASS, TTPAL, KLHL32, SYT6, BFSP1, ASB2, TBX15, DTNBP1, ATF7IP2, DOCK4, FRAS1, FMO3, STPG2, UBE3B, REXO1,
MED24, CFAP251, UGDH, S100A10, PDE6H, SLC9A1, TRO, GLP2R, SOCS1, TSPAN5, GAREM1, UBE2R2, CHD5, RTL6, HMOX1, HS3ST1, TIPARP, PHETA2, PNPLA6, S1PR1, CPPED1, TMEM154, KCNN3, SLC27A5, NEK7,
MTIF3, DESI1, MITF, CFLAR, TRAPPC3, ABHD3, SYT12, DKK3, SLC1A3, HMGCLL1, CTDSP2, IL17RD, GNAI1, BIN1, PALD1, KCTD15, MMP13, KCNA5, AGO3, MPI, HAUS7, CLTA, IL6ST, PFKFB4, NHLRC2,
MNMIP1, KITLG, ARAP3, PROCR, BTC, ST3GAL2, DDIT4L, KCNK6, LLPH, IGSF11, TNXB, TRAM2, SLC25A13, STAB2, PLPP3, FOXO3, COPS6, MTERF4, CDS1, COL19A1, ZCCHC17, SYT16, RORC, PTGES, SYTL4,
DLG5, MAB21L4, ACVRL1, KCND3, SVEP1, CHKA, FGF7, P2RX1, CD38, DLC1, OSR2, NHSL2, GRAMD4, SELENOV, B3GALNT1, TCAF2, ATF6B, PIR, CASTOR1, GREM1, ZYG11A, GRIA3, GNG11, RIPOR3, ARHGAP45,
STING1, KCNMA1, MAMSTR, KLHL29, XKR6, HPSE, PAX9, PNPO, RAB32, RTL5, CABP1, PTPN13, FZD3, ABITRAM, COL6A1, SDR39U1, DPYD, BMPER, GRB10, ACY3, SLC39A8, FST, TMEM141, RHOU, MIIP,
HS6ST1, VSTM2B, ACSL6, RNF20, ISCA1, ADH7, PJA1, KANSL2, RASD1, ANGPTL4, C14orf180, GFOD1, FLRT3, STEEP1, SLITRK6, PABPC5, RARS1, FITM2, CCL2, ATF7IP, CEP85L, RUNDC3B, PPM1F, SMARCA2, ZNHIT6,
SLC14A1, TMEM131, MAP4K4, SEMA4B, TAP2, CCK, PDSS2, CRIP2, L3HYPDH, PLIN2, SNX12, ITPKB, LPL, FGFR1, SLC25A45, NOSTRIN, SEC14L1, CPM, PTER, GABRB3, ROR2, PROX1, HSPA12B, STARD5, SNCA,
OGFOD2, NOG, KCTD12, LPAR1, NPAS2, KCNJ2, LTBP3, HYCC1, ALDH7A1, PTK7, FBXO7, GREM2, URB2, DRP2, GCC2, SMU1, ADGRA2, KIAA1217, ACACB, NFIB, MPP1, PPM1L, MOXD1, EPHA1, GATA2,
RBPMS2, CAMK4, CDH6, LGR6, NPS, GMNN, DPM1, DKK2, RXYLT1, TPH1, FIGNL2, NAPRT, ANO2, CACNA1I, APAF1, KATNB1, SLC22A4, DUSP5, IGFBP6, RBPJ, FNTA, COL7A1, RARRES1, MED13, DNAJA1,
F2RL1, FGD6, CFAP47, MAGI3, MEF2C, PABPC1L2B, TCHH, CCSER1, BLTP2, GLIS1, MSRB2, FAT4, ALDH1B1, TMEM40, TNNI3, ERC2, SH3PXD2A, MAPK13, JUN, PLA2G6, RELT, TPH2, PHF20L1, ABHD17A, PTGFRN,
ENTHD1, ZDHHC15, ABCB9, JAK1, PI4K2A, GUCA1B, VAMP3, MYLK3, PARVB, BLOC1S2, PCDHA10, MTNAP1, TEX15, GTF2H3, TANC2, SYS1, KCNQ5, PRPSAP2, PLAAT1, ENPP3, FUT4, RIN3, PLSCR4, KLF3, MRAS,
RTL9, CDC20B, LRRN4CL, CD276, NRK, BRF2, SLC25A51, SAMD10, INPP1, CFTR, WNT1, OXSR1, SCML4, TNS4, PTPRCAP, TRIM25, ZNF395, TOP1MT, PEX5, HARS1, TMEM35A, COL6A2, SLC68A1, SMIM20, CXXC5,
AIG1, OCIAD1, FAM181B, POPDC1, SLC12A5, UPP1, POLDIP2, ISYNA1, ELOVL4, HDGFL3, COTL1, MLXIP, ABCA4, AMDHD1, CCNO, WIPI2, DCPH1, RESF1, WNK4, WNT5A, QPCT, TRAM1L1, GARIN1B, AMZ1, ARHGAP6,
BACH2, SGK1, NRDC, DDR2, CAVIN2, TXN2, MMAB, AKAP12, CDKL5, PBDC1, ASTN2, EVA1A, B3GALT1, MMP9, SOD3, TBC1D13, LRP3, NDUFS4, CTTNBP2NL, SOBP, LGALS9, TMEM234, DDX59, AACS, MYO18A,
LXN, SLITRK5, RALGPS2, CACNG8, LRFN1, CPN1, TCF7L2, SATB1, RASIP1, OSBPL7, RGS2, FAM227B, MBD1, MAP3K1, CDC34, DPH1, DNAAF3, CAV3, FLT1, GUCA1A, CADM2, CPNE9, CHST13, PPM1M, NECTIN3,
TCF24, ZBTB17, HOXA5, ADH1C, CCL20, SIRPA, RPGRIP1, RHOV, WNK3, ADAMTSL3, CD1D, OTOS, CYP21A2, PRRX2, DACH2, FLVCR2, ITGBL1, TTC38, HTR2A, MAGEH1, SENP3, SEMA3D, TBX1, HMGA2, PTGS2,
EPB41, TBC1D9, CCNT1, SCPEP1, ZFHX4, NIPAL1, LAPTM4B, HOXA4, GDF11, TMEM207, NPLOC4, C10orf62, NT5DC3, THYN1, TAC1, CITED2, ZNF521, ANO3, RPRM, JAZF1, GHRL, SH3BP1, SLC16A11, ARL4C, HSD3B1,
UQCC1, ASAP1, PTS, CSF3, AKT2, DOK4, SLC2A12, DTWD1, TMEM163, IRAK3, HMGA1, CDH11, TUSC1, SLC11A2, WDR18, AMIGO2, ESR1, EPHA3, WNT8A, ATP8B4, MAP10, STON2, MS4A2, BDNF, NOCT,
FLRT2, CFAP91, CMIP, ZFPM2, RAB30, PTN, GTPBP3, PLA2G4A, ATP6V0A4, RGS16, NTN3, ATRNL1, PLEKHO2, PRUNE2, IRX2, PRICKLE1, LPIN1, SIM2, IL13RA1, SH3KBP1, ZFYVE9, KLK8, SEMA3C, LRRTM2, TRABD,
PRELP, NF2, KLF4, ISL1, GSE1, APBA2, DNAI7, VPS36, MDM2, SOCS5, HSF1, NOVA1, FABP7, PDRG1, COMMD7, TMEM268, SLC16A10, MN1, SARS2, RHOD, EMILIN2, MARK1, RSPO3, BMPR1B, NKX6-1,
ARTN, ARRDC3, NOVA2

Set: GSE225656_2_v_3_tsc2_mouse
tam 66 wt f replicate 39 lung cell line mvpc strain c57bl6/b129 mix vs tam63 tsc2 ko replicate 39 lung cell line mvpc male strain c57bl6/b129 mix / (RummaGEO, )
Study: GSE225656
Link: https://rummageo.com/term-search?q=GSE225656
